# CEP-32496

Organism: Homo sapiens
Source: Enrichr library LINCS L1000 Chem Pert Consensus Sigs
Set type: genes differentially expressed after treatment with a drug or compound
Resource: https://maayanlab.cloud/sigcom-lincs/#/Download

Up-regulated or higher (246):
ACP2, ADA2, ADAM10, ADGRE5, AGRN, AHNAK, ALCAM, ALDH2, ALDH6A1, ALOX5, AMPD3, ANK3, ANXA3, AP1S2, APLP2, APOD, ARG1, ARHGEF6, ATP5MC2, ATP6V0E2, ATP8A1, BCL2L13, BSCL2, BTBD3, BTN3A3,
C2CD5, CA12, CAMP, CAPN3, CD302, CDA, CDIPT, CDKN1C, CEACAM8, CFD, CHMP6, CLDN3, CLSTN1, COTL1, CREB1, CRISPLD2, CSRP1, CST3, CUX1, CXCL12, CYFIP2, CYP4B1, DFFB, DGLUCY, DHRS1,
DHRS3, DLD, DNM1, DNMBP, DPYD, DST, DYSF, E2F2, EIF4G3, ELF3, EPHB2, EPHX1, ERBB2, FABP4, FCN1, FGF13, FGL2, FLOT2, FOXO4, FUCA1, FXYD3, FZD2, G6PD, GALC, GALE,
GALNT7, GANAB, GBP2, GHR, GNAS, GNB2, GNG11, GNG3, GPD1L, GPI, GPM6B, GRN, GSTA4, GSTK1, GSTM3, GSTT1, GUSB, HCFC1R1, HLA-B, HLA-DPA1, HLA-DPB1, HLA-DRA, HMG20B, HNMT, HOXB7,
IFI44L, IFI6, IFIT1, IGFBP2, IGFBP4, IMPA2, IRF9, IRS2, ITPKB, JAK1, JCHAIN, KANK2, KCNJ15, KIF1B, KRCC1, KRT7, LAMA4, LBH, LDOC1, LILRA2, LRIG1, LRRC17, LYST, MAF, MAOA,
MARCKSL1, MECOM, MEIS1, METRN, MGLL, MID1IP1, MINDY1, MLPH, MNDA, MOAP1, MS4A6A, MSRA, MSRB2, MUC1, NIPSNAP1, NREP, OGDHL, OPN3, ORAI3, OXA1L, PCGF2, PDGFRA, PFKM, PGAP3, PGLS,
PHYH, PLBD1, PLCE1, PLEKHB1, PLPP2, POLD4, POLR2J, POLR2J2, PRAME, PRDX2, PRKCA, PRR15L, PRSS8, PRTN3, PRUNE2, PSIP1, PSMB8, PSMB9, PTCH1, PTN, PYGL, RBM23, RERE, RGS3, RIPOR2,
RNF130, RNF167, ROGDI, RTL8C, RTN1, RTN3, S100A11, S100A12, SCG5, SELENBP1, SEMA3C, SEMA5A, SH3BGRL, SH3YL1, SIDT2, SLC25A1, SLC35E2B, SLC4A4, SLC67A1, SLPI, SNAP25, SOBP, SORL1, SPG11, SPG21,
SPON1, STK38, STMN2, SUCLG2, SVIL, SYT17, TAC1, TADA3, TAX1BP3, TBL1X, TCF12, TCF25, TCN1, TFF1, TFF3, TGFBI, TGM2, TLR4, TMEM164, TMT1A, TNNT1, TNS3, TOP2A, TPBG, TPCN1,
TPP1, TPPP3, TRIP6, TRPM4, TST, TTC39A, TUBA4A, TXNIP, UBE4B, UCHL1, UCP2, WDR13, WDR45, WDTC1, WFDC2, WIPF1, YME1L1, ZCCHC24, ZFP36L1, ZKSCAN1, ZNF106

Down-regulated or lower (247):
ABCG2, ACAT2, ADAMDEC1, ADGRG2, ADM, AEBP1, AHSG, AMIGO2, ANAPC10, APOA2, APOC1, APOE, APOH, AREG, ARG2, ARHGAP29, ARHGDIB, ASCL1, ATF3, BAG2, BCAT1, BCL2A1, BGN, BHLHE41, BICD1,
BMP4, BRIX1, BTG3, CALD1, CARMIL1, CASP10, CAVIN2, CCL20, CCN1, CCND2, CD69, CDK7, CGRRF1, CHD1, CHI3L2, CHIT1, CHORDC1, CHST15, CKS2, COBLL1, COL10A1, CORO1C, COX7A2, CPB1, CPE,
CRY1, CSTA, CTSK, CXCL1, CXCL13, CXCL14, CXCL2, CXCL3, CXCL5, CXCL8, CYCS, CYP26B1, CYP27B1, DDX21, DDX39A, DHRS2, DKK1, DLK1, DPH2, DPP4, DSP, DUSP5, EAF2, EEF1E1, EIF1AY,
ELOC, ENOPH1, EOGT, FDX1, FN1, FOSL1, FOXK2, FRMD4B, FSCN1, FST, GJA1, GLI2, GNA15, GOLT1B, GPX2, GSTO1, GTPBP8, GUCY1A1, HOPX, HSD11B1, HSP90AA1, HSPA1A, HSPA4L, HSPA8, HSPD1,
HSPE1, HSPH1, ICAM2, ID4, IER5, IFNGR1, IGFBP1, IKZF1, IL1RN, IPO13, ITM2A, JAG1, JMJD6, KLK10, KLK6, KPNA2, KRR1, KRT14, KRT16, KRT17, KRT23, KRT6A, LPAR6, LRRC15, LRRC8B,
LSM1, LYZ, MAFF, MAST4, MCUR1, MEF2C, MMP1, MMP9, MREG, MRPL18, MRPL3, MRPL39, MSMB, MXRA7, NAT1, NDNF, NDUFAB1, NDUFAF4, NELL2, NFKB2, NME1, NOL11, NOLC1, NOP56, NOS3,
NOTCH1, NPM1, NXT1, PAK1IP1, PCNA, PCOLCE2, PDCD10, PDE4B, PEG3, PERP, PHLDA1, PI3, PKP2, PLIN2, PLS3, PNO1, PNP, POLE2, PPA1, PPIF, PRKCH, PRNP, PSMA2, PSMA5, PSMA6,
PSMD13, PSMD14, PTRH2, PTS, PTX3, RAN, RDX, RGS1, RIOX2, RPF1, RPL10, RPP40, RRS1, S100A8, S100A9, S100P, SDC4, SERPINB5, SERPINF1, SFPQ, SGPP1, SIK1, SINHCAF, SLAMF7, SLC16A1,
SLC39A14, SMYD3, SNAI2, SNRPB, SNRPG, SOWAHC, SPP1, SPRR1B, SPRR3, SRC, SRSF7, STAR, STAT4, STEAP1, TAF1A, TBX3, TCEAL9, TCP1, TEX30, TF, TFRC, THBS1, THBS2, TIGAR, TIMM17A,
TIMP3, TIPIN, TM4SF1, TM4SF4, TMEM100, TMEM185B, TMEM38B, TMEM70, TNFAIP3, TNFAIP6, TRIM29, TUBB2A, TXNDC9, UAP1, UCK2, UMPS, UPP1, UTP18, VAMP8, YEATS4, YRDC, ZBED2
